Organism: Homo sapiens
Source: Enrichr library LINCS L1000 Chem Pert
Set type: genes differentially expressed after treatment with a drug or compound
Resource: https://clue.io/

Up-regulated or higher (107):
- EP300 (EP300 lysine acetyltransferase)
- SH3BP5 (SH3 domain binding protein 5)
- C11orf71 (chromosome 11 open reading frame 71)
- DNASE1L1 (deoxyribonuclease 1 like 1)
- AASS (aminoadipate-semialdehyde synthase)
- AKT1 (AKT serine/threonine kinase 1)
- BLTP1 (bridge-like lipid transfer protein family member 1)
- SYNGR3 (synaptogyrin 3)
- HTR5A (5-hydroxytryptamine receptor 5A)
- TCERG1 (transcription elongation regulator 1)
- ASXL2 (ASXL transcriptional regulator 2)
- AOX1 (aldehyde oxidase 1)
- CLN3 (CLN3 lysosomal/endosomal transmembrane protein, battenin)
- ADAP2 (ArfGAP with dual PH domains 2)
- METTL4 (methyltransferase 4, N6-adenosine)
- KIF2C (kinesin family member 2C)
- NOC2L (NOC2 like nucleolar associated transcriptional repressor)
- VAV3 (vav guanine nucleotide exchange factor 3)
- TANC2 (tetratricopeptide repeat, ankyrin repeat and coiled-coil containing 2)
- EBAG9 (estrogen receptor binding site associated antigen 9)
- CCHCR1 (coiled-coil alpha-helical rod protein 1)
- ACTG1 (actin gamma 1)
- DIPK2B (divergent protein kinase domain 2B)
- DDIT4 (DNA damage inducible transcript 4)
- ATP2C1 (ATPase secretory pathway Ca2+ transporting 1)
- TBL1Y (transducin beta like 1 Y-linked)
- LST1 (leukocyte specific transcript 1)
- CHN2 (chimerin 2)
- MYO1F (myosin IF)
- CARMIL1 (capping protein regulator and myosin 1 linker 1)
- APOE (apolipoprotein E)
- CD86 (CD86 molecule)
- CEP97 (centrosomal protein 97)
- PTK2B (protein tyrosine kinase 2 beta)
- PROS1 (protein S)
- RBMX (RNA binding motif protein X-linked)
- CCDC25 (coiled-coil domain containing 25)
- CDKN2D (cyclin dependent kinase inhibitor 2D)
- MELK (maternal embryonic leucine zipper kinase)
- KDM3A (lysine demethylase 3A)
- HEMK1 (HemK methyltransferase 1, mitochondrial release factors N(5)-glutamine)
- HSPH1 (heat shock protein family H (Hsp110) member 1)
- NUDT21 (nudix hydrolase 21)
- ARPC2 (actin related protein 2/3 complex subunit 2)
- AP1M2 (adaptor related protein complex 1 subunit mu 2)
- MLX (MAX dimerization protein MLX)
- ANKRA2 (ankyrin repeat family A member 2)
- HEBP1 (heme binding protein 1)
- IL21R (interleukin 21 receptor)
- APEH (acylaminoacyl-peptide hydrolase)
- LSM14A (LSM14A mRNA processing body assembly factor)
- BTD (biotinidase)
- NOTCH1 (notch receptor 1)
- TALDO1 (transaldolase 1)
- ANKRD12 (ankyrin repeat domain 12)
- KCND3 (potassium voltage-gated channel subfamily D member 3)
- SZRD1 (SUZ RNA binding domain containing 1)
- CDC40 (cell division cycle 40)
- NPAS2 (neuronal PAS domain protein 2)
- APBB2 (amyloid beta precursor protein binding family B member 2)
- PHGDH (phosphoglycerate dehydrogenase)
- EPS15 (epidermal growth factor receptor pathway substrate 15)
- IL16 (interleukin 16)
- CCND1 (cyclin D1)
- BNC2 (basonuclin zinc finger protein 2)
- CCKAR (cholecystokinin A receptor)
- JPT2 (Jupiter microtubule associated homolog 2)
- ADRA1A (adrenoceptor alpha 1A)
- B3GALT1 (beta-1,3-galactosyltransferase 1)
- ABCA1 (ATP binding cassette subfamily A member 1)
- CARD10 (caspase recruitment domain family member 10)
- CEP85 (centrosomal protein 85)
- PMP22 (peripheral myelin protein 22)
- RPAP1 (RNA polymerase II associated protein 1)
- ALDOB (aldolase, fructose-bisphosphate B)
- CD44 (CD44 molecule (IN blood group))
- HSP90B1 (heat shock protein 90 beta family member 1)
- CD81 (CD81 molecule)
- ASAP2 (ArfGAP with SH3 domain, ankyrin repeat and PH domain 2)
- BAG4 (BAG cochaperone 4)
- GYS1 (glycogen synthase 1)
- CD40 (CD40 molecule)
- HNF4G (hepatocyte nuclear factor 4 gamma)
- DDX31 (DEAD-box helicase 31)
- CAPZA2 (capping actin protein of muscle Z-line subunit alpha 2)
- APBA1 (amyloid beta precursor protein binding family A member 1)
- OR10H2 (olfactory receptor family 10 subfamily H member 2)
- RNMT (RNA guanine-7 methyltransferase)
- CRBN (cereblon)
- LOC100170939
- GAS2 (growth arrest specific 2)
- CASKIN2 (CASK interacting protein 2)
- ASF1A (anti-silencing function 1A histone chaperone)
- GATA1 (GATA binding protein 1)
- EPS8 (EGFR pathway substrate 8, signaling adaptor)
- ATP11A (ATPase phospholipid transporting 11A)
- ARHGEF15 (Rho guanine nucleotide exchange factor 15)
- UTP14A (UTP14A small subunit processome component)
- DICER1 (dicer 1, ribonuclease III)
- POLD4 (DNA polymerase delta 4, accessory subunit)
- ARHGAP28 (Rho GTPase activating protein 28)
- AMDHD2 (amidohydrolase domain containing 2)
- DDX18 (DEAD-box helicase 18)
- CGGBP1 (CGG triplet repeat binding protein 1)
- GJB5 (gap junction protein beta 5)
- HLTF (helicase like transcription factor)
- ERGIC3 (ERGIC and golgi 3)

Down-regulated or lower (51):
APOE, LRRC15, PYCR1, EPN2, CLCNKB, XBP1, GDI2, DDX17, FUBP1, EPHX2, CCHCR1, BLOC1S1, ZWILCH, HMBS, ERBB3, C5, GRB14, GID8, FYN, BLNK, DYNLL1, BCAT1, KIR3DL1, API5, EHD1,
IL1R1, VCAN, ADD3, PTPN13, SPAG7, RIMS2, SMYD3, PPID, CAPNS1, PSME2, STAT5B, NQO2, EMC7, LSR, AKR1C1, DENND5B, RAB27A, HESX1, ZSCAN18, HTR3A, CALM1, PHKB, BZW1, IQGAP1, AP3S2,
AGPAT5

Set: CPC006 SW948 6H-menadione-10.0
